Set: CPC014 A549 24H-BRD-K04923131-10.0
Species: Homo sapiens
Database: Enrichr library LINCS L1000 Chem Pert
Set type: genes differentially expressed after treatment with a drug or compound
Resource: https://clue.io/

Up-regulated or higher (49):
NR2E3 ITCH HUNK DDX28 CREBBP PRPH SLC38A7 TRAM2 YRDC PRNP GNL3L L1CAM PLXDC1 BTF3P11 NR1H2 CYP2W1 SMYD3 THAP11 ZNF813 CEP164 MAGI1 PPIA NQO2 PRX DNM1L
PLP1 SLC29A1 TFEB IGFBP1 HUS1 PPFIBP2 KLHL26 TAOK2 TMEM161A IL22RA1 TNFRSF25 KRIT1 RIMS2 NRP1 SPPL2B IFT122 CD58 TATDN2 EID1 C2CD5 RRS1 SNCA SQLE APOE

Down-regulated or lower (103):
- ATXN7L1 (ataxin 7 like 1)
- CHRNA4 (cholinergic receptor nicotinic alpha 4 subunit)
- CD8B (CD8 subunit beta)
- GJB5 (gap junction protein beta 5)
- CEP135 (centrosomal protein 135)
- PIGB (phosphatidylinositol glycan anchor biosynthesis class B)
- ATP6V0E1 (ATPase H+ transporting V0 subunit e1)
- FZR1 (fizzy and cell division cycle 20 related 1)
- ATF4 (activating transcription factor 4)
- CDKN2D (cyclin dependent kinase inhibitor 2D)
- ITGB3 (integrin subunit beta 3)
- PPID (peptidylprolyl isomerase D)
- ATP6V1D (ATPase H+ transporting V1 subunit D)
- DENR (density regulated re-initiation and release factor)
- ZNHIT2 (zinc finger HIT-type containing 2)
- DLEC1 (DLEC1 cilia and flagella associated protein)
- HNRNPH2 (heterogeneous nuclear ribonucleoprotein H2)
- MELK (maternal embryonic leucine zipper kinase)
- COL11A2 (collagen type XI alpha 2 chain)
- GTF2H3 (general transcription factor IIH subunit 3)
- GLP2R (glucagon like peptide 2 receptor)
- CYP51A1 (cytochrome P450 family 51 subfamily A member 1)
- EHMT1 (euchromatic histone lysine methyltransferase 1)
- ZNHIT6 (zinc finger HIT-type containing 6)
- EPS8 (EGFR pathway substrate 8, signaling adaptor)
- E2F4 (E2F transcription factor 4)
- NGRN (neugrin, neurite outgrowth associated)
- CD27 (CD27 molecule)
- BAX (BCL2 associated X, apoptosis regulator)
- COMT (catechol-O-methyltransferase)
- ATG12 (autophagy related 12)
- ATP5MJ (ATP synthase membrane subunit j)
- XBP1 (X-box binding protein 1)
- NPR2 (natriuretic peptide receptor 2)
- FOSL1 (FOS like 1, AP-1 transcription factor subunit)
- AURKA (aurora kinase A)
- PTK2B (protein tyrosine kinase 2 beta)
- CALM1 (calmodulin 1)
- GPRASP3 (G protein-coupled receptor associated sorting protein family member 3)
- ARMH3 (armadillo like helical domain containing 3)
- DRD1 (dopamine receptor D1)
- DSG2 (desmoglein 2)
- HLTF (helicase like transcription factor)
- PGM1 (phosphoglucomutase 1)
- CREBL2 (cAMP responsive element binding protein like 2)
- SLC25A16 (solute carrier family 25 member 16)
- RAC2 (Rac family small GTPase 2)
- CCZ1 (CCZ1 vacuolar protein trafficking and biogenesis associated)
- CD7 (CD7 molecule)
- HCN2 (hyperpolarization activated cyclic nucleotide gated potassium and sodium channel 2)
- ADCY1 (adenylate cyclase 1)
- EPS8L2 (EPS8 signaling adaptor L2)
- ADGRB3 (adhesion G protein-coupled receptor B3)
- AKT1 (AKT serine/threonine kinase 1)
- FUBP1 (far upstream element binding protein 1)
- GCAT (glycine C-acetyltransferase)
- CALR (calreticulin)
- HEMK1 (HemK methyltransferase 1, mitochondrial release factors N(5)-glutamine)
- TMED10 (transmembrane p24 trafficking protein 10)
- ESRRA (estrogen related receptor alpha)
- IKBKE (inhibitor of nuclear factor kappa B kinase subunit epsilon)
- GABRA6 (gamma-aminobutyric acid type A receptor subunit alpha6)
- PMP22 (peripheral myelin protein 22)
- TMEM230 (transmembrane protein 230)
- CCL5 (C-C motif chemokine ligand 5)
- CD93 (CD93 molecule)
- CCND2 (cyclin D2)
- BABAM2 (BRISC and BRCA1 A complex member 2)
- PNLIPRP2 (pancreatic lipase related protein 2 (gene/pseudogene))
- H2AC11 (H2A clustered histone 11)
- BTBD7 (BTB domain containing 7)
- CALCRL (calcitonin receptor like receptor)
- BTC (betacellulin)
- ARHGAP25 (Rho GTPase activating protein 25)
- NUP62 (nucleoporin 62)
- PTPN13 (protein tyrosine phosphatase non-receptor type 13)
- NUSAP1 (nucleolar and spindle associated protein 1)
- ESS2 (ess-2 spliceosome associated protein)
- SOCS2 (suppressor of cytokine signaling 2)
- ZNF79 (zinc finger protein 79)
- ASIC2 (acid sensing ion channel subunit 2)
- BCAT2 (branched chain amino acid transaminase 2)
- CGREF1 (cell growth regulator with EF-hand domain 1)
- C6orf62 (chromosome 6 open reading frame 62)
- BCLAF1 (BCL2 associated transcription factor 1)
- KIFBP (kinesin family binding protein)
- NR2F6 (nuclear receptor subfamily 2 group F member 6)
- BIRC2 (baculoviral IAP repeat containing 2)
- CCT8L2 (chaperonin containing TCP1 subunit 8 like 2)
- HLF (HLF transcription factor, PAR bZIP family member)
- ALDH4A1 (aldehyde dehydrogenase 4 family member A1)
- CASKIN2 (CASK interacting protein 2)
- DDX19A (DEAD-box helicase 19A)
- IGHM (immunoglobulin heavy constant mu)
- ERAP1 (endoplasmic reticulum aminopeptidase 1)
- CPS1 (carbamoyl-phosphate synthase 1)
- MAPKAPK5 (MAPK activated protein kinase 5)
- GRM1 (glutamate metabotropic receptor 1)
- UTP25 (UTP25 small subunit processome component)
- HSPH1 (heat shock protein family H (Hsp110) member 1)
- DFFB (DNA fragmentation factor subunit beta)
- B4GALT3 (beta-1,4-galactosyltransferase 3)
- NPBWR2 (neuropeptides B and W receptor 2)
